Organism: Homo sapiens
Source: Harmonizome dataset LINCS L1000 CMAP Chemical Perturbation Consensus Signatures
Set type: small molecule perturbation
Association: gene-small molecule associations by differential expression of gene following small molecule perturbation
Measurement: gene expression by L1000 assay

Increased expression (244):
UBE2O, MIA3, STIMATE, CSK, POLR2A, DEPDC5, GOLGA8A, PPIP5K1, HECTD4, SCAMP5, SEC24C, TSPYL2, SRSF11, CACNA1D, NDUFB2-AS1, TTC19, DOCK3, BRD4, ASIC2, TRIM33, SF3A1, NAA50, GDF15, PLA2G2D, SFI1,
TAF5L, VAV1, PRND, DPP6, EP300, CADPS2, PPP1R17, SF3A2, MORC2, RNF40, TBC1D10B, KDM5C, RNF187, GON4L, MDH2, ZMPSTE24, CTSW, RUNX3, USP32P2, KCND2, STAT4, LAT2, CHTOP, GYG1, MYT1,
PPP1R10, CSPP1, NARF, CILP, LIMK2, MTCL2, SAFB2, ASCC2, UPK3B, MAST2, CAMTA2, SLC6A2, POLR2J4, CCNE1, IL2RB, PPCDC, ZER1, ENGASE, ULK2, LPIN2, PID1, BRD1, DENR, ZNF45, DROSHA,
GARS1, NPRL3, LZTR1, GLG1, ATG2A, SMURF2, CELF1, NUP133, NDNF, TRIT1, HOXC6, SETD4, WBP2, YJU2B, PSME3, AKAP10, GMPR, CDK12, MLF2, NFYC, PIK3CD, RRM2, KIAA0319, CYFIP2, MED15,
THOC5, CENPT, ECHDC2, FOXO3, ERGIC2, LPAR2, TRIM58, LRRC40, EIF4ENIF1, UBXN6, STXBP5L, DEDD, ZBTB44, MTMR9, ZNF337, SNRNP35, PRF1, GPNMB, PHLDA2, GPR17, ARHGAP33, RNF123, TOB2, TCP11, SFXN1,
REG1B, GGA1, GTPBP1, ARGLU1, ATG9A, SRPRB, H2AC25, INTS15, CD6, VSIG10, DMRT1, E2F3, RANBP3, ZNF200, TMCC2, TUBG1, PRL, PLA2G7, TBL2, EHD3, ELMO2, ATP5F1D, CERK, PIN1, PIM2,
MME, VAV3, PDSS2, RAB21, TMEM147-AS1, RECQL5, FUT1, MAU2, SYT17, SQOR, HERC5, MAGEA8, NAPA, HARS1, ADGRE2, RBM38, GTF3C1, CAMSAP2, CFAP69, UBE2J1, EIF3D, APOD, RPP38, INPP5B, SRRT,
DENND4B, MAP2K4, KMT2B, CA10, HMGXB3, MRPL4, CANT1, NUP214, SPOCK1, FLRT1, TRIM52, IGF2BP2, DMTN, FAM50B, PPP1R9A, STAP2, HNRNPUL1, RALYL, PPIE, NEK4, MIR22HG, MINK1, MYG1, KPNA1, TOP3A,
ZNF580, TYW1, ZFAND6, TTC12, ZBTB24, TOP2B, SRSF6, ZBTB48, ESPL1, MAML1, FEN1, ZNF629, ETF1, PRKRIP1, TRAPPC14, MISP, SLC61A1, SHCBP1L, RGS13, PARP6, TBK1, CCL8, TENT5C, PCLO, ZSWIM8,
SLC27A3, PFKFB3, FAM153A, KATNIP, FAHD2A, HOXD9, IP6K1, AOC3, PTK2B, BIK, SEC61G, EPB42, PKDREJ, SPECC1L, BAZ1B, NUP50, KRT8, YARS1, GGA3

Decreased expression (217):
FCGRT, DLGAP5, PAPSS1, NUDT3, ARHGEF5, PJA1, SEM1, AKT1, UGP2, VIM, SHB, PDS5A, PER3, PTTG1IP, HP1BP3, ATRAID, CRLF1, TSPAN3, KRCC1, CWF19L1, TAS2R10, ZNF395, SIX1, KRT37, GLUD2,
AGPS, H2BC9, NCBP1, PMVK, BDH2, SPTLC1, PIH1D1, MAG, TBCA, DCAKD, SMU1, CDK2, TMEFF1, CYTL1, NHERF2, CALML3, PKIA, ZFHX4, ANKRD1, SCN5A, UBE2A, APAF1, THRAP3, RAC3, ZMAT4,
UBE2D4, CYP27A1, MYO1B, GPALPP1, DUSP11, GLT8D2, FOXC2, RABEPK, ITPRID2, GUF1, CTNNA1, FGF17, SCP2, PDK1, SOX9, XRCC4, METRN, ZNF189, ADK, CDKN2A, SULT2A1, SPTBN1, HACD1, CAMKV, RAB4A,
SERPINA10, AQP6, FEZ2, PPP2CB, CHRNE, ANXA6, THUMPD2, CASP7, SPTLC2, PIBF1, CACNA1E, CDC123, ITGB6, URI1, PGF, SLC52A1, POT1, SLC25A15, AKR1C3, CHEK1, DAD1, B3GNT2, RETN, ANXA4, TRMT61B,
FNDC3A, MTO1, YWHAH, SNN, TBC1D2, CDKN2B, FN3KRP, RHEBP1, DNASE1L1, BDH1, AKR1B10, SPG21, DCAF17, N4BP2L1, VPS26C, PPARA, TBL1XR1, ITGA2, APH1A, SLC2A10, HBB, SERPINI1, B4GALT1, GNB1, CDK5RAP2,
FASTKD2, HLA-C, LSM1, TM4SF1, SEC14L2, AP3B1, RAP1GDS1, NPR2, BHLHE40, E2F5, CCND2, RYK, UTP25, CLEC2B, MBL1P, RTCA, CAVIN2, NCK1, STX10, METTL8, AP1S2, CHI3L2, GRK2, FTL, SENP7,
NRGN, WDR12, OSTF1, SUPT20H, MNAT1, SOWAHC, HIKESHI, QSER1, YKT6, SMYD2, CALCRL, FOXN3, DOK4, ESPN, KRTAP1-3, HTR7P1, TBC1D1, ZC4H2, CD34, ZNF787, BCCIP, CDK5R2, DOCK1, GSR, PJA2,
MGAT5, CDC50A, SMARCAL1, ITGA6, CDIP1, SENP6, MCPH1, SPATS2L, EXOC5, C8A, ENDOD1, MGP, CHMP3, ZXDB, PAICS, FDX1, MSANTD2, ATF6, SIVA1, TDP1, PSMD10, EMP3, LYPD3, FZD8, MDH1,
GPR135, OTUD7B, HTRA1, ZNF428, NAGPA, LDB2, IL36R, HHAT, SH3PXD2A, ABHD17B, UBR7, CD177, RET, GSN, OR7C1, MAN2A1, RBM7

Gene set: BRD-K75186244
